Set: CPC002 HCC515 6H-coumestrol-10.0
Species: Homo sapiens
Database: Enrichr library LINCS L1000 Chem Pert
Set type: genes differentially expressed after treatment with a drug or compound
Resource: https://clue.io/

Up-regulated or higher (74):
AASS ABCA4 ACAA2 ACVR1B AIF1 ANGEL2 AP1S1 API5 ARID4B ATG9A ATP6V0E1 BICD2 CA3 CAPRIN1 CD163 CD164 CDC14B CHD5 COPZ1 COQ8A CREM CRTAP CRY2 CSK CTDP1
CTDSP1 CXCR5 DKFZP434A062 EHD3 EHD4 EIF2B3 ENPP1 FAM234B FBXO7 FBXO9 FERMT2 GABPB1 GABRR2 GCLC HLA-DRA HSPG2 HUNK HUS1 IFT122 IFT74 IGF1R IGHM IL16 IQSEC3 ITCH
KCNK5 KNG1 KPNB1 LHCGR MEAK7 MPP3 NALF2 NEUROD6 NPEPL1 NRXN2 NTS PAIP1 PGAM1 PPP1R3A RBKS REEP4 RPA1 RREB1 SERPINA6 ST6GAL1 TBC1D1 TEX10 TXNRD1 ULK2

Down-regulated or lower (39):
GOLPH3, DNAH17, PRB1, GUCY1B1, CDK19, DUSP10, KDR, GRB10, CDKN1C, GCFC2, FBXO38, BRD4, ATF7IP, CHERP, BCAN, DHRS2, HHEX, RALGDS, B4GALT7, CIB2, DVL2, GATA1, FADS2, CEBPE, ZNF91,
EIF1B, AP3S2, DRD1, SHB, ZSCAN12, ARHGAP15, NCK2, PSMC6, UFM1, ARL4C, CDK16, TNFRSF4, ZYX, ZNF862
